# CA-39-ZJ18_0.01uM

Organism: Homo sapiens
Source: Harmonizome dataset NIBR DRUG-seq U2OS MoA Box Gene Expression Profiles
Set type: drug perturbation
Association: gene-drug perturbation associations by differential expression of gene following drug perturbation
Measurement: gene expression by RNA-seq

Dose=0.01uM, Aspirin, Non-Steroidal Antiinflammatory Drugs;Nitric Oxide Donors;Cyclooxygenase-1 Inhibitors;Cyclooxygenase-2 Inhibitors;TP53 Expression Enhancers targeting PTGS1, PTGS2, TP53 (Novartis, 2244)

Increased expression (43):
- LGALS1 (galectin 1)
- UBC (ubiquitin C)
- RPL35 (ribosomal protein L35)
- LSM7 (LSM7 homolog, U6 small nuclear RNA and mRNA degradation associated)
- RPL30 (ribosomal protein L30)
- UXT (ubiquitously expressed prefoldin like chaperone)
- C12orf57 (chromosome 12 open reading frame 57)
- FAU (FAU ubiquitin like and ribosomal protein S30 fusion)
- NDUFA11 (NADH:ubiquinone oxidoreductase subunit A11)
- RPL18A (ribosomal protein L18a)
- PSMB6 (proteasome 20S subunit beta 6)
- EIF3K (eukaryotic translation initiation factor 3 subunit K)
- RPS9 (ribosomal protein S9)
- RPS16 (ribosomal protein S16)
- MRPL41 (mitochondrial ribosomal protein L41)
- RPL10A (ribosomal protein L10a)
- RPS5 (ribosomal protein S5)
- RPL5 (ribosomal protein L5)
- RPS19 (ribosomal protein S19)
- RPS3 (ribosomal protein S3)
- TSTD1 (thiosulfate sulfurtransferase like domain containing 1)
- RPL28 (ribosomal protein L28)
- SMDT1 (single-pass membrane protein with aspartate rich tail 1)
- PFDN5 (prefoldin subunit 5)
- UQCR11 (ubiquinol-cytochrome c reductase, complex III subunit XI)
- PSMA7 (proteasome 20S subunit alpha 7)
- DDTL (D-dopachrome tautomerase like)
- NDUFB11 (NADH:ubiquinone oxidoreductase subunit B11)
- ZNRD2 (zinc ribbon domain containing 2)
- LAMTOR4 (late endosomal/lysosomal adaptor, MAPK and MTOR activator 4)
- TMEM258 (transmembrane protein 258)
- TMEM219 (transmembrane protein 219)
- MRPL52 (mitochondrial ribosomal protein L52)
- RPS14 (ribosomal protein S14)
- NENF (neudesin neurotrophic factor)
- NDUFA2 (NADH:ubiquinone oxidoreductase subunit A2)
- UPP1 (uridine phosphorylase 1)
- NDUFB8 (NADH:ubiquinone oxidoreductase subunit B8)
- ATP5F1A (ATP synthase F1 subunit alpha)
- PHPT1 (phosphohistidine phosphatase 1)
- S100A11 (S100 calcium binding protein A11)
- NDUFB7 (NADH:ubiquinone oxidoreductase subunit B7)
- NDUFS7 (NADH:ubiquinone oxidoreductase core subunit S7)

Decreased expression (6):
PIGK, SERINC1, KRIT1, TCERG1, NPIPB5, NUP155

Link: https://pubchem.ncbi.nlm.nih.gov/compound/2244
